# CRCGN010_HEPG2_24H:I23

Organism: Homo sapiens
Source: Harmonizome dataset Carcinogenome Chemical Perturbation Carcinogenicity Signatures
Set type: small molecule perturbation
Association: gene-small molecule perturbation associations by differential expression of gene following small molecule perturbation
Measurement: gene expression by L1000 assay

ciprofibrate 1.34 um perturbation at 24 h in HEPG2 (Carcinogenome)

Increased expression (26):
KLHL21, STAP2, ADRB2, E2F2, PNKP, CXCL2, PPARG, PMM2, CHEK2, HDGFL3, NUDT9, LYN, MLLT11, CHN1, KIFBP, BPHL, IKBKE, HLA-DMA, DIPK1A, NMU, PEX11A, HLA-DRA, CBR3, CHMP6, EIF2AK3,
DDX10

Decreased expression (23):
- ZNF586 (zinc finger protein 586)
- LDHD (lactate dehydrogenase D)
- OXA1L (OXA1L mitochondrial inner membrane insertase)
- CCNB1 (cyclin B1)
- THAP11 (THAP domain containing 11)
- LOC124907782 (dual specificity protein phosphatase 22)
- ZMIZ1 (zinc finger MIZ-type containing 1)
- MAPK13 (mitogen-activated protein kinase 13)
- TLCD3A (TLC domain containing 3A)
- HMGCS1 (3-hydroxy-3-methylglutaryl-CoA synthase 1)
- MAP4K4 (mitogen-activated protein kinase kinase kinase kinase 4)
- NGRN (neugrin, neurite outgrowth associated)
- CNDP2 (carnosine dipeptidase 2)
- SNX11 (sorting nexin 11)
- IARS2 (isoleucyl-tRNA synthetase 2, mitochondrial)
- RBM15B (RNA binding motif protein 15B)
- HERPUD1 (homocysteine inducible ER protein with ubiquitin like domain 1)
- CCNB2 (cyclin B2)
- DNTTIP2 (deoxynucleotidyltransferase terminal interacting protein 2)
- FOS (Fos proto-oncogene, AP-1 transcription factor subunit)
- TCFL5 (transcription factor like 5)
- NRIP1 (nuclear receptor interacting protein 1)
- PCK2 (phosphoenolpyruvate carboxykinase 2, mitochondrial)
